Organism: Homo sapiens
Source: Enrichr library L1000 Kinase and GPCR Perturbations
Set type: genes differentially expressed after knockdown, knockout, mutation or overexpression of the named gene
Resource: https://clue.io/

Up-regulated or higher (300):
AANAT, ABCD1, ACR, ACTL7A, ACTL8, ADAM18, ADAM29, ADGB, ADRA1A, AHDC1, AJAP1, ALLC, ALPG, ANGPT4, ANGPTL3, ANKRD7, ASIC2, ATP11A, ATP2B3, ATP8B3, ATXN3L, BAG5, BTG4, C22orf31, CACNA1G,
CACNG2, CAMTA2, CARS1, CATSPERG, CBX8, CCDC40, CCDC70, CCL22, CCT8L2, CCZ1, CD36, CDK20, CDKL5, CDKN2A-AS1, CDON, CEACAM21, CEACAM3, CHAT, CHEK2, CHRNA4, CHRNA6, CHRNB4, CHRND, CRHR1, CRISP2,
CRYBB1, CRYBG2, CYLC1, CYLC2, CYRIB, DAPP1, DAZL, DMRT1, DTX3, DYNC2I1, DYRK3, EAPP, EFNA2, ELOA2, EP300, EPB41L4A, EPHA7, F2RL2, FAM13C, FBXO4, FBXO46, FEZF2, FNDC11, FOXD3, FOXL1,
FSHB, FSTL4, GABRQ, GALR3, GARNL3, GATA1, GCKR, GCNT4, GDF11, GFRA2, GH2, GIPR, GJD2, GK2, GNAT1, GNAZ, GNL3LP1, GNRH1, GPR173, GRIK3, GRIK4, GRIK5, GRIN1, GRIN2B, GRIN2D,
GSC2, GSG1, H4C7, HAUS2, HES2, HPS1, HRH3, ICOSLG, IL15RA, IL4, IMPG1, INE1, INO80D, INSL6, INSRR, INTS3, IRGC, JPH2, JPH3, JRK, KCNA10, KCNQ3, KCNV2, KIF25-AS1, KIF3B,
KIR2DL1, KIR3DL1, KIR3DS1, KMT2D, KRTAP2-4, KRTAP5-9, LBX1, LDHAL6B, LHCGR, LILRP2, LINC00588, LINC00837, LOC100131532, LOC100131825, LOC100272216, LOC100507284, LOC1720, LOC92249, LPAR4, LRIT1, LRRN2, MAGEB4, MAML3, MAP3K11, MAP3K3,
MAU2, MBD2, MBTD1, MC3R, MGAT3, MINK1, MLNR, MORC1, MSH4, MST1, MTHFR, MTUS2, MUSK, MVK, MYO1C, MYO5A, NALF2, NCR1, NDOR1, NEU3, NEUROG3, NKX2-5, NOX3, NR2C2, NR5A1,
OBP2A, OPRM1, OR10H2, OR11A1, OR2B6, OR2F2, OR6A2, OR7C1, OR7E87P, P2RX2, P2RX6, PAPOLB, PAQR5, PCDH11X, PCDHA10, PCSK6, PDE6A, PDE6C, PDHA2, PDYN, PFKFB1, PHEX, PHF20L1, PITX3, PIWIL1,
PKM, PLSCR2, POFUT2, POU1F1, POU3F4, PPBPP2, PPIL6, PPP1R2C, PPP4R4, PRDM9, PRKAA1, PRM2, PRPS1L1, PSORS1C1, PTGER1, PYY, RAB6B, RAX, RBM12B-AS1, RBM19, RBMXL2, RFX1, RMND5A, RNF17, RPGR,
RPGRIP1, RPL12, RPS16, RPS4X, RSL24D1, S100A5, S100G, S1PR2, SBNO1, SCN11A, SCN7A, SEC14L4, SEMA3D, SERPINA7, SH3PXD2A, SIGLEC7, SIRT7, SIX2, SLC25A31, SLC4A10, SLC9A3, SLCO5A1, SMG7-AS1, SNTG2, SOX1,
SOX14, SP4, SPATA1, SPATA31C2, SPICE1, SPMAP2, SPTAN1, SPTBN2, SSBP2, ST8SIA3, TAF7L, TAS2R14, TAX1BP1, TBR1, TDRKH, TECTA, TEF, TEX12, TEX13A, TEX13B, TLL1, TNK1, TNP2, TNPO3, TNXB,
TRIM3, TRPC5, TRPV1, TSKS, TSPAN2, TSSK1B, TSSK2, TTLL5, TUBAL3, TULP1, UBAC1, UBQLN3, USP27X, VAV2, XCR1, XYLB, YY2, ZIM2, ZNF12, ZNF142, ZNF160, ZNF440, ZNF780B, ZNF80, ZZEF1

Down-regulated or lower (300):
AAK1, ACOT11, ADAM20, AGFG2, AGO2, AKAP5, AKIRIN2-AS1, ALDOA, ALG12, AMELY, AMOT, ANAPC13, ANP32CP, APBA3, APBB1, APBB1IP, AQP4, ARHGAP24, ARHGAP26, ARMCX4, ARSF, ATG10, ATP6V0A2, B3GAT1, B4GALT7,
BMP8A, BMP8B, BORA, BRD7P3, C2orf72, CACNB4, CAMK2A, CCDC30, CCHCR1, CCL7, CDK1, CDK2, CELF3, CENPM, CEP41, CETN3, CFAP70, CHMP4A, CLEC1B, CMPK1, CNGB3, COLGALT2, COQ6, COX5A, CPN1,
CSK, CTRC, CUL3, CYP2A7P1, DBF4, DCLK2, DDX10, DDX19A, DELE1, DGCR5, DHODH, DLG4, DLGAP2, DOHH, DOK1, DPF3, DRG2, DTNB, DTWD1, EDAR, EFCAB11, EFCAB14, EGR4, ELAC1, EMC1,
EPO, ERAP1, ERCC8, ESD, EXTL3, FAM186A, FAM66D, FANCG, FCHO1, FKRP, FLJ21369, FLT3LG, FMO6P, FTSJ3, GALT, GAPDH, GHRH, GJB1, GNPDA1, GP6, GPATCH2, GPC5, GPRIN2, GRAP, GRIA3,
GRM3, GRM8, GTF3C3, H2BC15, HABP4, HAUS5, HIF1AN, HIRIP3, HMGB1, HP, HS3ST3B1, HTRA2, IBA57, IFNA16, IFNA6, IFT22, IKZF2, IL37, ILF3, INKA2, INTS8, IPO9, ITGB3, IVD, KALRN,
KANK1, KCNJ14, KCTD2, KHDRBS2, KIAA0087, KIAA0408, KIF20B, KIF2C, KIR3DX1, LAP3, LIM2, LINC00474, LOC100287387, LOC100294145, LOC284244, MAGIX, MAN1A2, MAPK11, MBOAT7, MCM2, MCM9, MED9, METRN, METTL5, MGAT4C,
MNAT1, MRPL40, MRPS18C, MRPS2, MSH3, MTOR, MUTYH, MYEF2, MYL10, MYO19, NDUFS2, NHLH1, NME1, NOL10, NOP56, NR2E1, NRF1, NRIP2, NTN3, NTRK3, NUP85, NXT1, OCLM, OR12D2, OR1A1,
OR52A1, PAX4, PCBD1, PCDH1, PCDHB1, PDE1C, PHB2, PHF2, PICALM, PIDD1, PIN1, PLA2R1, PMCHL1, PMS2P4, PNLIPRP1, POLR3F, PPP2R5A, PREX2, PRODH2, PRY, PTPN9, PTPRJ, QPCTL, RABL3, RAD51D,
RARS2, RFC2, RGP1, RGSL1, RNF185, ROM1, RPL13A, RPL18, RPL19, RPL37, RPL39, RPL39L, RPL7A, RPS12, RPS15, RPS15A, RRH, RTCB, RUNX1T1, RUNX2, SAFB, SCAND2P, SCIN, SEMA4A, SEPTIN4,
SETD3, SF3A1, SGSM3, SH3BP2, SIM1, SIRPB1, SLC11A1, SLC13A2, SLC16A10, SLC19A4P, SLC25A11, SLC25A30, SLC25A5, SLC29A1, SLC4A5, SLC5A7, SMIM2, SMPD1, SNTB2, SNX6, SOCS3, SPAG5, SPN, SPOUT1, SPTBN4,
SPTLC2, STAT5B, STOML1, STX2, SUCLG1, TAAR3P, TAF6L, TAS2R13, TAS2R16, TAS2R7, TBC1D1, TBL1Y, TCL6, TFCP2, TIGD6, TIMM17B, TM9SF3, TMCO1, TMEM53, TNFSF12, TNPO2, TNR, TPI1, TRAIP, TRGV5,
TRIM26, TRMT1, TRPC7, TSN, TTC4, UBA2, UBE3C, UBR7, ULK4, UNC13A, URB2, USP22, USP49, UTP18, VPS53, WNT8B, XRCC5, YIPF1, ZNF132, ZNF154, ZNF287, ZNF471, ZNF506, ZP2, ZW10

Gene set: ESR2 knockdown 96h PC3
